Organism: Homo sapiens
Source: Harmonizome dataset LINCS L1000 CMAP Chemical Perturbation Consensus Signatures
Set type: small molecule perturbation
Association: gene-small molecule associations by differential expression of gene following small molecule perturbation
Measurement: gene expression by L1000 assay

Decreased expression (1):
- COG7 (component of oligomeric golgi complex 7)

Gene list: dequalinium
